BANCR experiment 2
Homo sapiens, LncRNA2Target, expression changes after lncRNA knockdown or overexpression

Genes that go up (209):
ABCC6, ACCS, ADAMTS16, AHNAK, APEX2, APLN, APOBEC3A, APOM, ARHGEF39, ASB14, ATP2A1, ATP6V0A1, ATP9A, BCL2L14, BTG4, BTK, C11orf97, C1orf220, C2orf92, CA6, CABLES1, CCDC27, CCL16, CD300LD-AS1, CDKN2C,
CELA2A, CENPI, CFL1, CFLAR-AS1, CHST3, CIDEC, CLDN10, CLDND2, CLEC11A, CLPS, CMKLR2, COCH, CPA3, CPEB2-DT, CSDE1, CSH1, CXCL14, DBP, DCAF4, DCBLD1, DCST1, DHRS13, DOCK11, DUSP22, EEIG1,
ENTPD5, EPHX1, ERCC6L2, ERGIC3, EVC2, EYA3, FAM149A, FAM167B, FAM168B, FAP, FN3KRP, GABRA6, GABRQ, GH2, GID8, GMNC, GPAA1, GPR65, GSK3B, H3-4, H3C2, HCG27, HECW1, HECW2, HES7,
HFM1, HID1, HOXD4, IDI2-AS1, IER5, IFNA21, IGLON5, IGLV9-49, INPP5A, IQCF5, ISL1, ITGA9, ITGB1BP1, KATNIP, KCNN2, KCTD2, KERA, KLF2, KLRC3, LILRB2, LINC-PINT, LINC00348, LINC00488, LINC00582, LINC00648,
LINC01007, LINC01664, LINC01898, LINC01963, LINC02349, LIPC, LMX1A, LOC100505841, LOC100506071, LOC100506175, LOC100506379, LOC100507670, LOC150051, LOC339975, LOC728095, LRRC73, MACF1, MAGEB3, MAPKBP1, MAST3, MEFV, MEG9, MEIG1, METTL21EP, MGC15885,
MIR3682, MLC1, MMP21, MSI2, MTX3, MUC12, MYF5, MYO7B, MYOD1, MYPOP, NEBL-AS1, NFYC-AS1, NOXO1, NPHP4, NRGN, NRXN3, OARD1, OGFRP1, OMG, OR2H2, OR5P2, OR7E14P, ORM1, PARTICL, PCAT18,
PCDH15, PDCL2, PHEX, PHOX2A, PKD1L1-AS1, PLVAP, POM121L9P, PPP1CC, PPP2R3B, PREX1, PTPRG-AS1, QPCTL, RAB30, RADX, RALY, REG1CP, RNASE11, ROR2, RPL22, RPTN, RTN4IP1, SCG3, SELP, SIM2, SLC16A1-AS1,
SLC25A2, SMTN, SNHG9, SSX1, STARD13-AS, STK32C, STPG4, SUGT1P1, SULT1A1, SVBP, TACC1, TCP11L2, TFAP2D, TLCD4, TMEM101, TMEM130, TNKS, TPR, TRPC3, TSGA10IP, TTBK1, TTLL1, VAT1L, VPS51, WFDC12,
ZC3HAV1, ZNF211, ZNF417, ZNF423, ZNF440, ZNF605, ZNF660, ZNF683, ZP2

Genes that go down (171):
ACKR2, ADCY7, ADORA2B, ADPGK, ALPK3, ANKRD31, ATG9B, ATP8A2, AVP, B4GALNT4, BEAN1, BLZF1, BRIP1, C3AR1, C4orf36, C9orf57, CBLB, CCL1, CCL20, CDK14, CFAP47, CGA, CHAC2, CHST1, CIART,
CIMAP1C, CLDN17, CNIH3, COL19A1, COL2A1, CPNE9, CSPG5, CXorf58, CYP26B1, DLX2, DNAH2, DNAJB4, DNAJB7, ELK3, ELMO2, EMC7, ENTPD3, EPHA8, F7, FBXO41, FEZF2, FGG, FLJ16779, FUT5, GAL3ST4,
GASK1A, GCNT4, GKAP1, GPR158, GPR37, GRINA, GRK1, H1-0, H2BC21, HCN3, HMX2, IL2, IL24, IL9, IRAK1BP1, ITGB3, KCNJ5-AS1, KLF1, KRT20, KRTAP4-3, LACTB2, LINC00226, LINC01141, LINC01711, LINC01845,
LMBRD2, LMO2, LOC100505985, LOC100506125, LOC100507283, LOC91450, LRRC19, MATN4, MGARP, MIR124-2HG, MIR7-3HG, MIS12, MLLT10P1, MVP, MXRA8, MYO5C, NCALD, NDEL1, NFYB, NLRP13, NLRP2, NMRK1, OPRL1, OR10A4, PACRG,
PAGE4, PANK1, PAPOLG, PAX9, PCSK5, PFKFB4, PIK3CD, PIK3R5, PMEPA1, POU5F1P4, PRNT, PRR9, PSG4, RASGRF2, RASGRP3, RASSF1, RBM43, RHEBL1, RNF43, ROM1, SETBP1, SLC22A11, SLC25A35, SLC25A45, SLC39A12,
SMAP1, SMARCD3, SMG7-AS1, SNHG12, SNHG20, SNORA68, SNX16, SOX9, SPAG1, SPINK4, SPPL2C, SRARP, SRFBP1, STXBP2, SUSD1, SUSD3, SYT6, TAFA2, TBC1D22B, TCIM, TIGD3, TIGIT, TMED6, TMEM62, TNNC1,
TNP1, TRHR, TRIM55, TRMT13, UBTD2, UMODL1-AS1, VIPAS39, WDFY3-AS2, WNT2, ZBTB20, ZBTB20-AS1, ZBTB42, ZFP57, ZFP62, ZFYVE26, ZNF566, ZNF582, ZNF594, ZNF8, ZNF804A, ZNF90
